Gemcitabine_NCI-H1792
Homo sapiens, Harmonizome dataset Tahoe Therapeutics Tahoe 100M Perturbation Atlas

Gemcitabine perturbation in NCI-H1792 cell line (Tahoe Therapeutics)

Set type: drug perturbation
Association: gene-drug perturbation associations by differential expression of gene following drug perturbation
Measurement: gene expression by RNA-seq

Increased expression (100):
- ABTB2 (ankyrin repeat and BTB domain containing 2)
- HIVEP2 (HIVEP zinc finger 2)
- SMAD3 (SMAD family member 3)
- CYP1B1 (cytochrome P450 family 1 subfamily B member 1)
- SIPA1L1 (signal induced proliferation associated 1 like 1)
- PCBP2 (poly(rC) binding protein 2)
- PLA2G4A (phospholipase A2 group IVA)
- HIPK2 (homeodomain interacting protein kinase 2)
- ECE1 (endothelin converting enzyme 1)
- RUNX2 (RUNX family transcription factor 2)
- TIPARP (TCDD inducible poly(ADP-ribose) polymerase)
- PITPNC1 (phosphatidylinositol transfer protein cytoplasmic 1)
- TBC1D8 (TBC1 domain family member 8)
- GRB10 (growth factor receptor bound protein 10)
- PARP14 (poly(ADP-ribose) polymerase family member 14)
- ZSWIM6 (zinc finger SWIM-type containing 6)
- CXCL8 (C-X-C motif chemokine ligand 8)
- EREG (epiregulin)
- FAM107B (family with sequence similarity 107 member B)
- SEPTIN9 (septin 9)
- APLP2 (amyloid beta precursor like protein 2)
- AHRR (aryl hydrocarbon receptor repressor)
- ENO1 (enolase 1)
- ITPR1 (inositol 1,4,5-trisphosphate receptor type 1)
- B2M (beta-2-microglobulin)
- CACNA2D3 (calcium voltage-gated channel auxiliary subunit alpha2delta 3)
- LDHA (lactate dehydrogenase A)
- SOD2 (superoxide dismutase 2)
- CAMK1D (calcium/calmodulin dependent protein kinase ID)
- LPP (LIM domain containing preferred translocation partner in lipoma)
- MYC (MYC proto-oncogene, bHLH transcription factor)
- ZNF638 (zinc finger protein 638)
- EIF2AK2 (eukaryotic translation initiation factor 2 alpha kinase 2)
- MYO10 (myosin X)
- ATXN10 (ataxin 10)
- PKM (pyruvate kinase M1/2)
- PHLDA1 (pleckstrin homology like domain family A member 1)
- ABL2 (ABL proto-oncogene 2, non-receptor tyrosine kinase)
- USP34 (ubiquitin specific peptidase 34)
- WLS (Wnt ligand secretion mediator)
- PPP1R15A (protein phosphatase 1 regulatory subunit 15A)
- TPST1 (tyrosylprotein sulfotransferase 1)
- EXT1 (exostosin glycosyltransferase 1)
- PLOD2 (procollagen-lysine,2-oxoglutarate 5-dioxygenase 2)
- ARIH1 (ariadne RBR E3 ubiquitin protein ligase 1)
- JARID2 (jumonji and AT-rich interaction domain containing 2)
- PRG2 (proteoglycan 2, pro eosinophil major basic protein)
- SQSTM1 (sequestosome 1)
- VEGFA (vascular endothelial growth factor A)
- NAV2 (neuron navigator 2)
- GLS2 (glutaminase 2)
- NR3C1 (nuclear receptor subfamily 3 group C member 1)
- MB21D2 (Mab-21 domain containing 2)
- EEF1A1 (eukaryotic translation elongation factor 1 alpha 1)
- WNT7B (Wnt family member 7B)
- GBE1 (1,4-alpha-glucan branching enzyme 1)
- IFI44L (interferon induced protein 44 like)
- LRMDA (leucine rich melanocyte differentiation associated)
- ITGA2 (integrin subunit alpha 2)
- LOXL2 (lysyl oxidase like 2)
- ZFP91 (ZFP91 zinc finger protein, atypical E3 ubiquitin ligase)
- NPAS2 (neuronal PAS domain protein 2)
- ALCAM (activated leukocyte cell adhesion molecule)
- CRIM1 (cysteine rich transmembrane BMP regulator 1)
- ALDH1A3 (aldehyde dehydrogenase 1 family member A3)
- CA12 (carbonic anhydrase 12)
- PABPC1 (poly(A) binding protein cytoplasmic 1)
- SRRM2 (serine/arginine repetitive matrix 2)
- ATXN1 (ataxin 1)
- NEDD4L (NEDD4 like E3 ubiquitin protein ligase)
- UGT1A6 (UDP glucuronosyltransferase family 1 member A6)
- BNIP3L (BCL2 interacting protein 3 like)
- EEF2 (eukaryotic translation elongation factor 2)
- RPTOR (regulatory associated protein of MTOR complex 1)
- STC1 (stanniocalcin 1)
- GAPDH (glyceraldehyde-3-phosphate dehydrogenase)
- ADAMTS14 (ADAM metallopeptidase with thrombospondin type 1 motif 14)
- ANO6 (anoctamin 6)
- KDM2A (lysine demethylase 2A)
- INTS6 (integrator complex subunit 6)
- LHFPL2 (LHFPL tetraspan subfamily member 2)
- LAMC1 (laminin subunit gamma 1)
- FOSB (FosB proto-oncogene, AP-1 transcription factor subunit)
- ADM (adrenomedullin)
- RORA (RAR related orphan receptor A)
- BIRC3 (baculoviral IAP repeat containing 3)
- CCSER1 (coiled-coil serine rich protein 1)
- EGFR (epidermal growth factor receptor)
- COPA (coat protein complex I subunit alpha)
- NFATC2 (nuclear factor of activated T cells 2)
- MEIS2 (Meis homeobox 2)
- GPATCH2L (G-patch domain containing 2 like)
- RAI14 (retinoic acid induced 14)
- SYNJ2 (synaptojanin 2)
- SFTPA2 (surfactant protein A2)
- FER (FER tyrosine kinase)
- RDH10 (retinol dehydrogenase 10)
- TXNRD1 (thioredoxin reductase 1)
- LGALS12 (galectin 12)
- CADPS2 (calcium dependent secretion activator 2)

Decreased expression (100):
TMSB10, NAMPT, CD55, SDK1, PTPN12, IGFBP3, PTMA, RBM39, PDE4D, FN1, ZMYND8, LOX, GLCCI1, HIF1A, TFPI, OSMR, HMGA2, SRGAP1, RBMS3, GPC6, FAM20C, LRRFIP1, ABCA1, RPLP1, UBR5,
ELL2, RAP1B, ZNF804A, OXR1, NCOA7, AGAP1, SPRED2, ANTXR2, NPC1, RPS21, RPL35A, GNAS, RPS19, HSPA5, PRELID2, VCL, CDH13, BASP1, GLIS3, NDRG1, PRRX1, OGA, DLG1, TNNC1, LMAN1,
MTSS1, FTL, SLC5A3, RAB27B, MAP3K5, SERPINE2, CSGALNACT1, AHNAK, ABCA6, RPL36, RAI1, CNOT2, ZEB2, SCD, RPL34, KLF6, CDK17, ERRFI1, APBB2, DPYD, ANXA2, AKAP12, TM4SF1, ARHGAP5, KCTD16,
CACNB4, HAS2, TMSB4X, RNF24, JMJD1C, BMPR2, DAAM1, TMTC1, BRIP1, EIF5B, MARCKS, SLC38A1, CD44, DNAJC1, MAP4K4, RPL38, RALA, TRPS1, OFD1, VIM, NUMB, FDPS, PELI1, MT2A, STRN3
